# LJP008 HT29 24H-CGP-60474-1.11

Organism: Homo sapiens
Source: Enrichr library LINCS L1000 Chem Pert
Set type: genes differentially expressed after treatment with a drug or compound
Resource: https://clue.io/

Up-regulated or higher (78):
- ADH1B (alcohol dehydrogenase 1B (class I), beta polypeptide)
- AKR7A2 (aldo-keto reductase family 7 member A2)
- ALCAM (activated leukocyte cell adhesion molecule)
- AP3S1 (adaptor related protein complex 3 subunit sigma 1)
- ASPN (asporin)
- ATF3 (activating transcription factor 3)
- BEX4 (brain expressed X-linked 4)
- CAMK2N1 (calcium/calmodulin dependent protein kinase II inhibitor 1)
- CAPG (capping actin protein, gelsolin like)
- CCN1 (cellular communication network factor 1)
- CCN2 (cellular communication network factor 2)
- CD24 (CD24 molecule)
- CDH3 (cadherin 3)
- COL3A1 (collagen type III alpha 1 chain)
- CRIP2 (cysteine rich protein 2)
- CRISP3 (cysteine rich secretory protein 3)
- CSRP2 (cysteine and glycine rich protein 2)
- CTSD (cathepsin D)
- CYP4B1 (cytochrome P450 family 4 subfamily B member 1)
- DDX3Y (DEAD-box helicase 3 Y-linked)
- DUSP1 (dual specificity phosphatase 1)
- EGR1 (early growth response 1)
- EIF1AY (eukaryotic translation initiation factor 1A Y-linked)
- EIF4G3 (eukaryotic translation initiation factor 4 gamma 3)
- EIF5A (eukaryotic translation initiation factor 5A)
- ENO1 (enolase 1)
- ENO2 (enolase 2)
- EPB41L3 (erythrocyte membrane protein band 4.1 like 3)
- FGFR4 (fibroblast growth factor receptor 4)
- FMO2 (flavin containing dimethylaniline monoxygenase 2)
- FOS (Fos proto-oncogene, AP-1 transcription factor subunit)
- FOSB (FosB proto-oncogene, AP-1 transcription factor subunit)
- GADD45B (growth arrest and DNA damage inducible beta)
- GPX3 (glutathione peroxidase 3)
- GUK1 (guanylate kinase 1)
- HLA-DQA1 (major histocompatibility complex, class II, DQ alpha 1)
- HLA-DQB1 (major histocompatibility complex, class II, DQ beta 1)
- HPRT1 (hypoxanthine phosphoribosyltransferase 1)
- HSPB8 (heat shock protein family B (small) member 8)
- IFI6 (interferon alpha inducible protein 6)
- IFITM1 (interferon induced transmembrane protein 1)
- KDM5D (lysine demethylase 5D)
- LDOC1 (LDOC1 regulator of NFKB signaling)
- LYN (LYN proto-oncogene, Src family tyrosine kinase)
- MBP (myelin basic protein)
- METRN (meteorin, glial cell differentiation regulator)
- MFAP3L (microfibril associated protein 3 like)
- MFAP5 (microfibril associated protein 5)
- MXI1 (MAX interactor 1, dimerization protein)
- NETO2 (neuropilin and tolloid like 2)
- NR1H2 (nuclear receptor subfamily 1 group H member 2)
- ORM1 (orosomucoid 1)
- PDE8B (phosphodiesterase 8B)
- PDLIM3 (PDZ and LIM domain 3)
- PERP (p53 apoptosis effector related to PMP22)
- PLCB4 (phospholipase C beta 4)
- PLS3 (plastin 3)
- PNMA2 (PNMA family member 2)
- POLR2E (RNA polymerase II, I and III subunit E)
- PRKAR2B (protein kinase cAMP-dependent type II regulatory subunit beta)
- PRPF4 (pre-mRNA splicing tri-snRNP complex factor PRPF4)
- RBP1 (retinol binding protein 1)
- REEP5 (receptor accessory protein 5)
- RGS4 (regulator of G protein signaling 4)
- RPS4Y1 (ribosomal protein S4 Y-linked 1)
- SALL1 (spalt like transcription factor 1)
- SAT1 (spermidine/spermine N1-acetyltransferase 1)
- SEL1L3 (SEL1L family member 3)
- SORBS2 (sorbin and SH3 domain containing 2)
- STC1 (stanniocalcin 1)
- STMN2 (stathmin 2)
- TFPI2 (tissue factor pathway inhibitor 2)
- TM2D1 (TM2 domain containing 1)
- TMSB15A (thymosin beta 15A)
- TSPAN4 (tetraspanin 4)
- TUSC3 (tumor suppressor candidate 3)
- USP1 (ubiquitin specific peptidase 1)
- VAMP1 (vesicle associated membrane protein 1)

Down-regulated or lower (59):
AKR1B10, ATP1B1, BLCAP, BTBD3, CA12, CCNB2, CCT5, CDC20, CEACAM5, CLTC, CPA3, DDX10, DNAJB1, EEF1D, FBL, H2AX, HMGCS1, HSPA8, IDI1, IGHM, IGKV1-5, IGL, IL1R2, IMPDH2, JCHAIN,
JMJD6, KCTD12, KLK11, KLK6, LASP1, MARCKS, MCAM, MCM3, MELK, MKNK1, MTUS1, NPEPL1, NR2F2, PBK, PCNA, PPP3CA, PRKACB, PSMG1, PUF60, RNPS1, SLC35F2, SORL1, SOX9, SPINK1, SUB1,
TIMM9, TM9SF3, TMEM97, TRIM28, TSC22D1, TXLNA, UBE2C, XBP1, XIST
